Organism: Homo sapiens
Source: Harmonizome dataset NIBR DRUG-seq U2OS MoA Box Gene Expression Profiles
Set type: drug perturbation
Association: gene-drug perturbation associations by differential expression of gene following drug perturbation
Measurement: gene expression by RNA-seq

Decreased expression (1):
- RSU1 (Ras suppressor protein 1)

Set: BA-55-OU30_1uM
Dose=1uM, 6-[(1E,3E,5E,7E)-8-[(2R,3S,4S,5S)-3,4-Dihydroxy-2,4,5-trimethyloxolan-2-yl]-7-methylocta-1,3,5,7-tetraenyl]-4-methoxy-5-methylpyran-2-one, Inhibitor of mitochondrial ATPase targeting ATP5F1B (Novartis, 12303281)
Link: https://pubchem.ncbi.nlm.nih.gov/compound/12303281
